# ACTL10

Organism: Homo sapiens
Source: CM4AI KOLF21J CRISPRi Gene Perturbation Atlas, Harmonizome

Up-regulated genes (280):
ABHD1, ADAD2, ADAM21, ADAM7, ADM5, ADORA2A, ANG, ANGPTL7, ARL6IP5, ARMCX5, ARR3, AURKA, B3GALT2, BHLHA15, BHLHA9, BTBD19, BTNL9, C10orf67, C11orf86, C1orf202, C1orf87, C2orf78, C8orf89, CA7, CABCOCO1,
CAMP, CAP2, CATSPERD, CBX8, CCDC177, CCDC92, CCL5, CD22, CD48, CD53, CFAP141, CFAP74, CFB, CFHR3, CHRDL2, CLDN5, CLEC3A, CNDP1, CNTFR, CORT, CPO, CR1, CRHR1, CSAG3, CSF1,
CSNK2A3, CTAGE9, CTNND2, CTSO, CWC15, CXXC4, CYP26A1, CYP27B1, DCST1, DEFB109B, DLK1, DMAP1, DNAAF19, DNASE2B, DND1, DSCC1, DUT, EBF2, ECM1, ENTPD8, EPB42, F2, FAM133A, FAM163A, FAM167A,
FAM178B, FERMT3, FGF10, FOLR1, FOXJ1, FOXN4, GATA4, GBX1, GDF9, GGTLC1, GIMAP4, GLB1L, GLIPR2, GOLGA6A, GOLGA6L7, GOLGA8K, GPX2, GSDME, GSTT2, GTF2A1L, H2BC3, H2BK1, HAPSTR2, HCN4, HCST,
HHIPL2, HINT1, HKDC1, HLA-DMB, HLF, IDH1, IER5L, IL21R, ING3, INSYN1, IQCN, ISL2, JUNB, KCNIP3, KCNMB4, KIAA2012, KIF19, KLHDC10, KLHL14, KLHL35, KLKB1, KRT17, KRT3, LAIR1, LBHD1,
LIX1L, LMO3, LOC124900192, LPAR5, LRATD2, LRRC31, LRRC36, LRRC43, LRRC70, LRRIQ4, LSM3, LTB4R2, LTC4S, MAB21L1, MAP6, MBLAC1, MDFIC2, MGAT4D, MGP, MKI67, MLANA, MOGAT3, MPZL2, MS4A12, MTMR14,
MYBL1, MYBPC3, NAP1L5, NAT1, NDUFB9, NIBAN2, NLRP2, NPIPA8, NT5C1B, NXPE1, OR2B6, OR52A5, OR52E4, OSTC, OTOF, OVOL1, PAICS, PATE2, PGAM4, PHF6, PHOSPHO1, PINX1, PIWIL3, PLEK2, PLOD1,
PLVAP, PMP2, PNLDC1, PNMA8B, POU5F2, PPP1R27, PRC1, PRDX6, PREX1, PRKACA, PRKAR1B, PRND, PRR22, PRR4, PRSS21, PTAFR, PTPN22, RALGAPB, RAMACL, RASAL3, RASD2, RASGRF1, RBBP8NL, RDH8, RGS9BP,
RIDA, RLN1, RNASEH2B, RNF39, ROPN1L, RPL21, RPL39, RPS24, RTP4, S100B, SCGB1A1, SCIN, SCRT2, SDS, SERTM1, SHBG, SIRT3, SLC22A9, SLC25A13, SLC25A20, SLC27A4, SLC35E2B, SLC4A4, SLC6A3, SLC8A3,
SMIM35, SMYD1, SOAT2, SP6, SPATA45, SPEF1, SPHK1, SPMAP2L, SPTBN4, SPTBN5, SSPN, STAT3, STC1, STEAP3, SYCP2, SYT15, TAFA3, TAS2R46, TCEA3, TEFM, TERF1, TM4SF20, TMEM107, TMEM190, TMEM215,
TMEM278, TMEM82, TMIGD2, TMT1B, TPPP, TSPAN16, TSPAN19, TXN, TYR, UMOD, UPK1B, VEGFA, VIT, VWC2L, WDR4, WFDC8, YIPF7, ZBTB21, ZBTB25, ZFP69B, ZNF121, ZNF138, ZNF222, ZNF280B, ZNF365,
ZNF429, ZNF436, ZNF835, ZW10, ZWINT
